Organism: Homo sapiens
Source: Harmonizome dataset GEO Signatures of Differentially Expressed Genes for Viral Infections
Set type: virus perturbation
Association: gene-virus associations by differential expression of gene following viral infection
Measurement: gene expression by microarray

Increased expression (300):
NCAPD3, PCBD2, AEBP2, RASSF6, DANCR, ZMYND8, BCL10, ATF2, SLU7, PARN, C2orf76, RGCC, MKKS, RAP2A, SLC71A1, POLR3GL, MLLT10, LONRF1, C1orf53, EPC2, MLLT3, ALOXE3, ZCCHC8, ERCC6L2, RUSC1-AS1,
ZC3H12C, PSMD12, UBA2, SLC38A2, TAF12, EGR1, ITGAE, SERTAD2, SETD1B, H2AZ2, SRRM1, ALKAL1, FDX1, TMEM184C, DST, CEP68, DDX46, KRT19, ZMYM5, WAPL, MGST2, ZFP91, ANG, ADAM10, TTC32,
COQ2, KIN, HSCB, FBXO3, ARMC1, LRPPRC, OXR1, RPL15, KCNK1, RGS9BP, PARD6G, LARP7, RBM17, ARF6, AASDH, CPEB4, PHF3, CCDC59, NIPSNAP2, LYSMD1, CAPN7, IGBP1, VPS37C, ZNHIT6, TYW1,
LOC100506098, DLAT, NDUFB8, BDNF, HNRNPD, RPL32, MDP1, VEGFA, BUB3, AHCTF1, DMAC2L, GID8, SMYD3, ELK4, SULT1A4, LOC399491, CRBN, CHPT1, BCS1L, SHLD2, SLTM, MRPL40, MRPS28, JAGN1, RPL31,
PRKAA2, GAPVD1, NDUFB6, TCF4, TLR5, PLSCR4, PHKA2, LINC00662, HAUS8, EIF2A, ATAD2B, SWAP70, STAT3, ZNF236, PEX14, RPS27, HSD17B7P2, FLJ30064, EIF3K, ZNF438, LOC283788, TAOK3, ZSWIM6, MTRES1, ZNF280D,
ZNF266, ACBD3, STN1, GSTT2, KBTBD7, NAPG, RAB40B, CNTLN, SRSF7, NR3C2, CLEC2D, ARL6IP6, YBX1, EIF3L, DCAF1, LOC100631377, ARID4B, STAG2, SNX13, GPATCH1, RPS6, KCTD9, KLHL2, XXYLT1, CRK,
SMAD1, ECSIT, NSD2, ZNF284, GPR146, UFL1, DENND1B, KRR1, TRAM1L1, GOLGA8T, C17orf100, GOLPH3, USP37, SNAP29, RPS5, ERP44, RBMS3, OXCT1, OSGEPL1, CD55, TGDS, OSTF1, RSRC1, NKAP, PJA2,
CHMP6, PNPLA4, SDHD, FOS, TMEM220, CASP8AP2, RPL10A, NT5DC1, NUDCD1, ANKRD11, SOS2, NKAPD1, U2AF1, FHIT, C2orf69, LAMTOR3, ACSF3, SPDYE7P, CCNC, TOP2B, BEND5, DUSP5, FGD4, BCAT2, ALG14,
TIGD2, COX15, PPCS, HDHD5, NUDT13, RANBP2, LOC202025, MTARC2, UGT2B11, HES1, ST3GAL3, FEM1B, UTP11, PPP6C, ZG16, CPS1, RPL10L, ESCO1, MAP3K21, PIGN, BCL6, CHERP, DIMT1, GLUL, CRYL1,
ARHGAP24, CD302, OSTC, PIGH, BCLAF1, SLC25A35, COX4I1, SPTLC3, EXOSC8, STAG1, C1QBP, EAF2, RPL3, INPP5K, IFIH1, MPHOSPH8, DIPK2A, VPS16, CTDSP2, RPS4X, TMEM38B, RNF2, NMNAT3, GTPBP8, UQCR10,
FAM185A, KAT6A, LOC100129138, FBXL3, MYNN, PAN3, LSM6, ETAA1, ZFYVE28, RANBP9, IMP3, MED14, COX7C, GPRASP3, WWTR1, PPP2R5C, ZNF655, SLC25A6, HNRNPF, LUC7L2, GOLGA1, VSIG10, SS18L1, ZNF639, PFAS,
MEF2D, NIPBL, ATF1, SEPTIN7, PRKAG2, PRKD3, GALNT4, HCG18, RPLP0, FOXO1, RPL23, KLHL23, RPLP2, MINDY2, ZNF280C, SCFD1, PPP4R3A, TMEM168, RPL38, TMEM14A, RPS18, GXYLT2, RPL7A, TARS3, ZCCHC2

Decreased expression (300):
RTL6, RANBP3, ZNF587, CNOT6, INTS4, MRPS10, YEATS2, TNFSF9, FAM149B1, PAFAH1B1, GSDME, PXDN, FOXL1, RRAGA, HLA-DOA, JRKL, IRX1, NUP214, TSPAN32, PVR, KLHL3, LDAF1, CTSB, RHBDF2, CDC42EP1,
TOR1AIP2, PANK3, PPIE, SP140L, NOP14, NCEH1, LAPTM4A, FAM222B, SCARB2, CDH1, HOTAIRM1, LRATD2, HDAC11, HACD2, ATP4A, SGCB, SLC2A9, BBX, ITGB1, SERF1A, TMEM41A, MRPL37, CTSG, TUBA1B, PEPD,
MPZL1, CLTRN, CYB5D2, HENMT1, CCDC22, ZNF780A, KCTD20, KIF2C, BACE2, MAB21L4, APOL1, SETD6, EMC8, DUSP12, AGGF1, BORCS7, CCDC86, G3BP2, HSPA4, CDH23, CTSA, CCDC91, XPO7, RAB6A, TRIP12,
POLR3H, MEFV, RP1L1, SINHCAF, AMDHD2, SEM1, IL20RB, NDUFAF8, ZNF416, GGCT, MORC2, ARHGEF35, FBXW11, RNF145, TRNT1, C17orf75, ARL10, ZNF621, CLN3, FAM120B, IRF2BPL, TIMM50, COPA, KIAA0930, SQSTM1,
TGFBR1, TMEM70, RNF187, DVL1, NPC1, EAF1, WDR7, COL18A1, BRD3, ACOT9, TBL1XR1, TLR1, ELMOD2, BICD2, SFXN5, TSKU, KPNB1, ZBED1, RRP7A, CACUL1, TBC1D14, PIP4K2A, DSG2, GABRB2, HSP90B1,
PTPN11, KATNBL1, MAP2K1, BRICD5, BEX3, TRIM38, STK24, MUL1, TAF9, EBNA1BP2, PKIA, PSME3IP1, TOMM40L, SIRPA, SLC2A5, TRIO, HIF1A, RFFL, HARBI1, HEXA, USP6NL, CKAP4, ERO1A, HS6ST2, PEX5,
UBE2W, CHP1, BRAP, RALGPS1, OGFOD2, CCNO, DTYMK, CHMP1A, SGTB, GLS, GTPBP4, MLXIP, RAC2, SRSF4, EDC4, PPP1CB, B3GALT6, OAZ1, MFN1, ERCC6L, DPH2, CRKL, DHRSX, SRPK1, APP,
STAT6, DCP2, FAM114A1, MYO5A, ZNF296, AOX1, ICAM4, TXNIP, WDR25, H3C7, CAPN5, UBE2E3, EEFSEC, GUSB, CD109, ARIH1, PSMD14, RAB21, SLC67A1, IDI2, ITGB6, STK4, VPS4B, NDUFAB1, RAB10,
RAB32, PHLDA2, LRP12, NDUFS5, SLC45A3, PRPF4, CEP192, TK2, KLHL25, MOV10, CCT2, UBE3C, ST14, SH3RF1, VMA21, PRR14L, SLC22A6, HES2, CAPN2, SESN3, SLC38A10, LAD1, TMEM134, PSMB4, RNASE6,
ZNF554, DQX1, PRXL2A, NDUFC1, RIPK1, GMNN, DYNC1LI2, VRK2, LEPROTL1, DEPP1, GEMIN4, ABITRAM, AGBL5, MTIF2, PLXNA1, ARMC10, CERS4, RHBDL2, APLP2, FAM24B, F10, TXLNA, TICAM1, KRT10, RHOQ,
GPT2, MAP2K5, CDC20, UBQLN1, PPP1R14B, C16orf95, ACTG1, RNF216, ATP1B1, MACC1, AMD1, ARL15, RND2, C1RL, CFB, ST6GALNAC4, FEZ2, QSOX2, RHBDD1, IRAK4, MADD, TFIP11, NUP205, TMOD3, SLC25A46,
NRG4, RNH1, APTX, TMEM214, ADPGK, P3H4, TUBGCP2, ELMOD3, CTPS1, PUM1, FGD5-AS1, XPNPEP1, CCND3, YWHAQ, DYRK1A, VCL, ELAC2, PCDHB14, DYNC1I2, VPS26B, HMGCL, KLHL5, COQ6, SIRT3, NEDD4L

Set: SARS-ddORF6_24Hour_23935999_GSE47961
Study: GSE47961
Link: http://www.ncbi.nlm.nih.gov/geo/query/acc.cgi?acc=GSE47961
